Organism: Mus musculus (genes given as human orthologs)
Source: Harmonizome dataset RummaGEO Gene Perturbation Signatures
Set type: gene perturbation
Association: gene-gene perturbation associations by differential expression of genes across RNA-seq samples from NCBI GEO
Measurement: gene expression by RNA-seq

Increased expression (544):
AAAS AARSD1 ABCB10 ABCC4 ABHD17A ACTB ACTG1 ACTN4 ACTR3 ADAM12 ADAM19 AEBP2 AEN AHCY AKR1A1 ALG5 ANAPC15 ANKLE1 ANKRD13A ANLN ANP32B AP1S1 APH1A APRT ARHGAP11A
ARHGDIA ARHGEF1 ARPC4 ARPC5 ATF6B ATP13A1 AUNIP AURKA AURKB B3GNT4 BARD1 BASP1 BCAS2 BIRC5 BLOC1S2 BLVRB BOK BRCA1 BRIP1 BTF3 BUB1B BZW1 C11orf58 C11orf68 C19orf25
C1orf159 C4orf46 CACNA1B CACNA1I CACTIN CACYBP CAD CALM2 CALM3 CAP1 CAPRIN1 CARS2 CASKIN2 CBX2 CCDC61 CCDC71L CCNA2 CCNB1 CCNB2 CCNF CDC20 CDC37 CDC45 CDC6 CDCA2
CDCA3 CDCA5 CDCA8 CDH22 CDH24 CDK1 CDKN2C CENPA CENPB CENPH CENPK CENPN CENPP CENPQ CENPT CEP170B CEP55 CFL1 CHAF1A CHEK1 CHTF18 CHTF8 CIT CKAP2 CKAP2L
CKAP4 CKS2 CLSPN CLTA CMTM7 CNN1 CNN2 CNOT9 COL4A1 COL4A2 COLGALT1 CORO1C CPNE2 CRIPT CRLF2 CSRP1 CTNNBIP1 DBF4 DCAF12 DCK DCTN1 DDX56 DEPDC1B DHFR DIAPH3
DLGAP5 DLK2 DNAJC9 DNMT1 DNPEP DOHH DONSON DPF1 DSCC1 DTNBP1 DYNLL2 E2F7 E2F8 ECT2 EFNB1 EI24 EIF3F EIF3I ENKD1 ERCC6L ERH ESPL1 ESPN ETFB EXO1
EZR FAM110A FAM216A FAM32A FANCA FBXO5 FDXR FEN1 FHDC1 FIGNL1 FIS1 FIZ1 FKBP10 FKBP1A FOXM1 FRMD8 FZR1 GALNT18 GATA2 GCLC GEMIN7 GET4 GFER GINS1 GINS2
GIPC1 GLRX5 GLUD1 GMNN GPAA1 GPATCH3 GPN2 GPR83 GRIN2D GRK6 GSTCD GTPBP6 GTSE1 GUCD1 H1-10 H2AX HASPIN HAUS4 HAUS5 HM13 HMG20B HMGB1 HMGB2 HMMR HNRNPA0
HNRNPA1 HNRNPD HNRNPDL HNRNPK HNRNPLL HNRNPUL2 HROB HYAL2 ID1 IER5 IL12RB1 ILF3 ILK INCENP INKA2 IQGAP3 JPT2 KAT14 KCNK10 KCTD17 KHSRP KIF14 KIF18B KIF1C KIF20A
KIF22 KIF23 KIF2C KIF4A KLHDC3 KNSTRN KNTC1 KPNB1 LASP1 LIG1 LIPH LMNB1 LOXL1 LPCAT1 LRRC75A LZTS2 MAD1L1 MAD2L1 MANBAL MAP3K6 MAPK14 MAPRE1 MARCKSL1 MBD3 MCM10
MCM2 MCM3 MCM4 MCM5 MCM6 MCM7 MCM8 MCRS1 MED11 MED15 MED22 MED24 MELK METRNL MEX3D MLST8 MMP17 MMS22L MRPL54 MRPS6 MSH6 MSRB1 MTCL2 MTFR2 MTHFD1
MXD3 MYBL2 MYL7 MYL9 MYO19 NAP1L1 NASP NCAPD2 NCAPG NCAPG2 NCAPH NCLN NDC1 NDE1 NEK2 NELFE NEMP1 NFATC1 NFKBIL1 NICOL1 NKX3-1 NOP9 NPHP4 NQO1 NRM
NSL1 NSMCE4A NT5C NT5DC2 NUBP1 NUBP2 NUCKS1 NUDT3 NUF2 NUP133 NUP85 NUSAP1 OIP5 P3H4 PABPC1 PAF1 PAFAH1B3 PBK PCLAF PCNA PEG10 PGLS PHF23 PHLDA3 PHLDB1
PIEZO1 PIF1 PIMREG PITPNM1 PITPNM2 PITRM1 PKMYT1 PLCD3 PLK1 PLPBP PLXNC1 PMF1 PMM1 POLE POLH POLQ POLR1C PPIA PPP1R1A PPP1R9B PPP2R2D PPP2R5D PRC1 PRELID1 PRIM1
PRKAG1 PRPSAP1 PRR11 PTBP1 PTBP3 PTMA PTMS PTOV1 PTPA PTPN14 PTPRN PUF60 QRICH1 QSOX1 RAB1B RAB35 RAB3B RAB5IF RABAC1 RACGAP1 RACK1 RAD21 RAD51 RAD51AP1 RAD54L
RALB RALY RAMP3 RANBP1 RAVER1 RBL1 RBM14 RBM42 RCC2 RCE1 RDH11 RECQL4 RELA REXO2 RFC2 RFC5 RFWD3 RHOA RHOG RNF10 RNF39 RPA1 RPAP1 RPL14 RPL21
RPL29 RPL4 RPL7 RPLP2 RPS19 RPS2 RPS20 RPS6KA4 RPS7 RRM1 RRP36 RRP7A RSU1 RTEL1 SAC3D1 SACK1D SAFB2 SAP30BP SARM1 SCARB1 SDC1 SEPHS1 SEPTIN5 SERTAD1 SF3B5
SGO1 SH3BP5L SHCBP1 SIVA1 SKA1 SKA3 SLBP SLC16A13 SLC20A1 SLC25A10 SLC25A15 SLC27A4 SLC35B2 SLC35E3 SLC39A7 SLX9 SMAD7 SMARCB1 SMURF1 SPAG5 SPC24 SPC25 SPDL1 SRSF2 SSNA1
SSRP1 STIL STK32C STMN1 STRN4 STUB1 SUN2 SYCE2 SYS1 TACC3 TACR1 TAGLN TALDO1 TAX1BP3 TCF19 TCF3 TEAD2 TEDC1 TEPSIN TFAP2E TFDP1 TICRR TK1 TMED1 TMEFF1
TMEM120A TMEM121 TMEM214 TMEM238 TMEM250 TMPO TMX1 TNFRSF10B TNK2 TNPO2 TONSL TOP2A TOPBP1 TPGS1 TPX2 TRA2B TRAPPC5 TRIM28 TRIM3 TRIM59 TRIP13 TRIR TSEN34 TTK TTL
TUBB TUBB4B TUBGCP2 TUBGCP3 TUSC1 TXLNA UBALD1 UBALD2 UBAP2L UBE2C UBE2I UBE2J1 UBE2T UHRF1 ULBP1 UMPS UNC5B USP1 UTP20 VPS36 WDHD1 WDR1 WDR62 WNT11 WTIP
YBX1 YEATS4 YIF1A YIF1B YWHAH YY1 ZBTB7B ZC3H4 ZDHHC7 ZFP90 ZNF212 ZNF280B ZNF367 ZNF444 ZNF687 ZNF771 ZNF787 ZWILCH ZWINT

Decreased expression (170):
AANAT, ADGB, AHNAK, AKTIP, AMIGO2, ANK2, ARHGEF6, ATAT1, ATG10, BANK1, BBS9, BEST1, BGLAP, BKGD, BNC2, C1orf116, C3orf22, CCDC13, CCDC85A, CD5, CD68, CELA2A, CFAP54, CFAP96, CHRNB2,
CIITA, CLEC16A, CMYA5, CNKSR3, COG5, COL25A1, CRYBG1, CTSC, CTSW, CX3CR1, CXorf38, DBP, DDI2, DHTKD1, DNALI1, DNM3, DOC2B, DTX3L, EFCAB3, EFHD1, EGLN1, EGR1, ELAC1, EPM2A, ETNPPL,
FAM120B, FAM163A, FAM20A, FAM237A, FBXO43, FN1, FNDC1, G0S2, GAD1, GALNTL6, GBX2, GCKR, GHRL, GLIPR1L2, GM2A, GNG2, GPR146, GPRASP1, GRINA, GRM5, GUCY1A1, HKDC1, HSD11B1, ICE1, IFT56,
IFTAP, IGFBP3, IL18, ITGB2, KCTD16, KIF16B, KIF9, KLHDC7A, KMT2C, LAMP2, LARS2, LGALS12, LGMN, LMO2, LPGAT1, LRRTM3, LYPLAL1, MEDAG, MGST2, MINDY2, MYL12B, MYO7A, NDUFC1, NEFL, NEURL1,
NPC1L1, NRBP2, NRXN1, NYX, PABPN1L, PCNX1, PDK1, PECR, PER2, PKHD1L1, PLA2G2E, PLD1, PLD4, PLIN2, PON3, POSTN, POU3F3, POU5F1, PRR33, PSENEN, PTPRU, RAB3IL1, RASAL2, RNF214, RORA,
RPS11, RPS3A, RSAD2, S100A11, SCARB2, SCN2B, SESN3, SGCD, SIGLEC1, SLAMF9, SLC14A2, SLC2A12, SLC38A9, SLC5A7, SLC9A9, SMOC1, SNX10, SRPK2, SRRM2, STX1B, SUGCT, SULF1, SYNPO, TAF7L, TCF21,
TCP11L1, TEP1, TEX26, TFB1M, THPO, TJP1, TMEM135, TMEM170B, TMIE, TNIP3, TOR3A, TP53BP1, TRMT2B, UBN2, UFL1, VPS13B, VSIG8, WDR93, XPNPEP2, ZBTB20

Set: GSE201217_3_v_6_usf2_mouse
pwk senescent tail primary fibroblast wt ionizing radiation 15 gy vs usf2 shrna treated pwk irradiated 6 hours tail primary fibroblast knockdown ionizing radiation 15 gy (RummaGEO, )
Study: GSE201217
Link: https://rummageo.com/term-search?q=GSE201217
